Set: BRD-K18635665
Species: Homo sapiens
Database: Harmonizome dataset LINCS L1000 CMAP Chemical Perturbation Consensus Signatures
Set type: small molecule perturbation
Association: gene-small molecule associations by differential expression of gene following small molecule perturbation
Measurement: gene expression by L1000 assay

Increased expression (162):
SERTAD3, ID1, STK16, UGP2, MUC5B, SLPI, SLC25A15, DLX6, ID3, RFXANK, SERPINB5, PEA15, ZPR1, FBXO40, EIF2B2, AKR1C2, ZDHHC24, PPP4C, GPR35, PSD4, PNO1, ATP2A1, PYGM, TNNI1, CYP4F11,
POSTN, PRR4, BRD3OS, MYOT, EDA2R, TIMP1, AKR1C1, TMEM126B, ZBTB32, MED28, CTNNA3, IGFBP3, KALRN, HTRA2, DSG3, CDK9, NNMT, PRDM9, TOLLIP, SLC41A3, SYNPO2L, NARS2, LSM12, TBL1XR1, PRB3,
SERPINA10, PTPRT, GPX1, GATB, NPM3, ZNRD2, GLRA2, BMPR1B, KRT6B, RPL36AL, KRT16, ATF6B, PRMT1, GJB3, STK24, USP20, LMX1B, EPHB6, SLC16A6, CPS1, EMILIN2, DNASE1L1, GAST, SDC4, PRDM16,
WNT3, TRMT1, B4GALT1, PEX5, C4BPA, AKR1B10, TRDN, TP53, PVR, MRPL24, VTN, KAT8, ANXA4, MGAT4B, AHR, RPL35, PLA2G10, LLGL1, SLN, MRPS18A, SCCPDH, METTL5, SET, NFKBIE, SIX3,
SLC29A2, SPATS2L, RPL26, MCL1, THOC6, PALLD, ATP7A, YIF1A, PPIB, PSCA, GBX2, CCDC90B, MYL11, SPRR1A, BCAS4, NUDT3, COA4, C4BPB, LILRA4, NFATC1, MAPRE3, SHMT2, APOBEC3A, GADD45GIP1, PDAP1,
SFN, ZNF428, PPP6R2, MTA2, CHST2, SUGCT, ABR, MUC5AC, SLC1A2, GHRH, PIGO, NCOA2, YAF2, TRPM2, ZNF79, SMAD7, DDA1, WSB2, CYBA, STATH, DCAKD, FARSA, SLC9D1, AZI2, H2AC13,
C5, TMEM14A, MYH2, CNBP, NSMF, CUEDC2, NUTF2, PDGFA, MDFI, ART1, HIKESHI, TFF2

Decreased expression (174):
MYO9A, ALDH9A1, SACM1L, CADPS2, GSPT2, USP9X, STK38, SRSF11, SLC13A3, PAIP2B, MSRA, LRCH3, TNFSF13B, PIAS1, FASLG, SYNE2, IL18RAP, AASS, PBLD, CDC23, PAPOLA, EHHADH, GIPC2, GINS3, USP53,
SHCBP1, BTN3A1, DENND2D, EIF4EBP2, VAV3, DPP8, FAM111A, PLCL2, ENGASE, ORC1, RPS15, RALGAPA1, BTN3A3, PHKB, TRIM38, SATB1, BTN2A2, TRIM52, THOC2, SLCO5A1, FMO1, BRD8, SCML2, CCDC71, TMBIM6,
TERF2IP, GALNT11, HOOK1, CPT2, OFD1, TTI1, MARCHF8, UNG, USP29, RNF122, TAX1BP1, CENPI, CCL5, GPRASP1, ATF7IP2, ARHGEF6, TPMT, CNOT4, XKR8, NASP, PTH1R, NSUN5P1, ACAD10, TAS2R1, MED8,
KLK1, LZTR1, CYP27B1, WDTC1, WDR26, AQP2, NCAM1, SRP54, CRYGB, HOXD13, FAM8A1, MTMR9, CEP290, EBLN2, SLC13A1, CRHR1, ECHDC2, STIL, DKFZP586I1420, SEMA3A, C1orf115, USP1, ZMPSTE24, PDHA1, ARHGAP33,
DENND4C, POLQ, DPEP1, TRIM58, KCNMB2, H2BC13, GOLGA8H, FBXO9, CYTH1, TMEM109, TEX2, CPM, FKBP6, RNF144A, MAGT1, SLC12A1, PATJ, FOXO4, PA2G4, NLGN4X, ASIC3, TARP, SLC5A12, SF3B3, DCP2,
MCCC1, KIF15, VCL, MED14, CKAP5, MMP16, ANGEL1, BMP1, IFFO1, PPP1R9A, TGFBR3, XPNPEP2, UMOD, RBPJ, SUOX, HERC1, POLR2A, SUZ12, CEP135, RPLP1, MAPKBP1, ZNF671, KIR2DS4, PLEKHG3, LDAH,
PGM3, PLA2G12A, RNF186, BANP, RYR2, SECISBP2L, MLXIP, ZNF451, EIF1AX, VPS35, WAS, USP33, CDCA8, DEGS1, ICMT, FEN1, FAM131B, QPCT, OR3A3, BLCAP, SYNE1, HELLS, PHIP, KIF20A
